Organism: Homo sapiens
Source: Enrichr library Proteomics Drug Atlas 2023
Set type: proteins whose abundance changes after treatment with a compound
Resource: https://www.nature.com/articles/s41587-022-01539-0

Up-regulated or higher (146):
FARP2, DNAH12, MCOLN1, TPM2, FN1, ABHD18, SLC38A2, CMPK2, ARL16, MYCBP, FLNA, ITGB1BP1, RBAK, CCDC91, MVB12B, CREBZF, RHBDD1, MED12L, FBXO46, ONECUT2, SELENOI, SNAPC3, ECI1, HDAC5, MFHAS1,
PSMA6, CHCHD4, RUBCN, SHPRH, KCTD20, BRMS1, UBE2G2, TRIM29, VCPKMT, NAA50, JPT1, HYAL2, F3, COL17A1, SOX12, APLP1, TGFB1, SH3D19, ZNF485, ZNF451, XBP1, PFDN1, SYTL2, CEP68, ATP5IF1,
MFAP3L, GID8, CXXC5, PSEN2, ZNF761, PPFIBP1, SYTL3, RPL26, PTBP1, MICOS10, NEBL, PEX16, KYAT1, FUNDC1, TSEN15, LYST, ACTBL2, SYT17, ZNF700, KMT2C, DEGS1, GPN3, ZWINT, TMEM222, ANKRD13B,
ATL1, LIN7A, TIPIN, SPICE1, ZNF2, SEPTIN4, ACTL8, MIDN, ABHD17C, TTLL4, ZNF282, HTD2, KDM8, ATXN7L3B, PXMP4, TAF1D, HSPA8, DOCK3, SLC25A39, BCL2L12, CTNND2, TIMP2, SPRED2, TWSG1, MAP2K5,
GSTO1, TFAP4, TOR3A, NCKAP5L, CROCC2, F13A1, FNIP1, WWOX, GPATCH2L, SLC5A6, IMMP2L, BRWD3, PDIA4, PIP5K1A, ZNF771, FGF2, FTL, CCDC9B, NIPA2, DES, ATMIN, PYROXD1, AHR, RPL36AL, TNFRSF10A,
ZNF483, SNRPD1, SCNM1, MDH2, TRIB1, CKS1B, PREX1, NF1, WDR90, NME2, SPTBN4, HNRNPU, COX4I1, RFXAP, FSIP2, PIP, MSANTD4, SEMA6B, HBA1, ZDHHC8, RPL17

Down-regulated or lower (145):
- TSPAN3 (tetraspanin 3)
- BACE2 (beta-secretase 2)
- DNAL4 (dynein axonemal light chain 4)
- FRRS1 (ferric chelate reductase 1)
- HSH2D (hematopoietic SH2 domain containing)
- CAPZB (capping actin protein of muscle Z-line subunit beta)
- PRX (periaxin)
- ALDH1A2 (aldehyde dehydrogenase 1 family member A2)
- IL6ST (interleukin 6 cytokine family signal transducer)
- BMPR1A (bone morphogenetic protein receptor type 1A)
- PLD1 (phospholipase D1)
- TRIM2 (tripartite motif containing 2)
- MTRF1 (mitochondrial translation release factor 1)
- TLL2 (tolloid like 2)
- AGAP2 (ArfGAP with GTPase domain, ankyrin repeat and PH domain 2)
- ANKIB1 (ankyrin repeat and IBR domain containing 1)
- COBL (cordon-bleu WH2 repeat protein)
- MCL1 (MCL1 apoptosis regulator, BCL2 family member)
- TRPT1 (tRNA phosphotransferase 1)
- FBXL15 (F-box and leucine rich repeat protein 15)
- FTH1 (ferritin heavy chain 1)
- PLEKHA4 (pleckstrin homology domain containing A4)
- MRPS14 (mitochondrial ribosomal protein S14)
- DHRS2 (dehydrogenase/reductase 2)
- PRAG1 (PEAK1 related, kinase-activating pseudokinase 1)
- CLTA (clathrin light chain A)
- MGAT4B (alpha-1,3-mannosyl-glycoprotein 4-beta-N-acetylglucosaminyltransferase B)
- DTNA (dystrobrevin alpha)
- PEX7 (peroxisomal biogenesis factor 7)
- FZD7 (frizzled class receptor 7)
- TRIB3 (tribbles pseudokinase 3)
- SASH1 (SAM and SH3 domain containing 1)
- OTUB2 (OTU deubiquitinase, ubiquitin aldehyde binding 2)
- SERINC1 (serine incorporator 1)
- MINDY2 (MINDY lysine 48 deubiquitinase 2)
- ZNF513 (zinc finger protein 513)
- SCRN3 (secernin 3)
- TINAGL1 (tubulointerstitial nephritis antigen like 1)
- CPN1 (carboxypeptidase N subunit 1)
- ATOX1 (antioxidant 1 copper chaperone)
- SLC16A6 (solute carrier family 16 member 6)
- ZNF526 (zinc finger protein 526)
- TMTC2 (transmembrane O-mannosyltransferase targeting cadherins 2)
- RABAC1 (Rab acceptor 1)
- POMT1 (protein O-mannosyltransferase 1)
- MPV17 (mitochondrial inner membrane protein MPV17)
- CMC4 (C-X9-C motif containing 4)
- PSMC1 (proteasome 26S subunit, ATPase 1)
- JUN (Jun proto-oncogene, AP-1 transcription factor subunit)
- ZNF197 (zinc finger protein 197)
- MARVELD3 (MARVEL domain containing 3)
- RNF185 (ring finger protein 185)
- CEP63 (centrosomal protein 63)
- DOHH (deoxyhypusine hydroxylase)
- TRAPPC2 (trafficking protein particle complex subunit 2)
- SPPL2B (signal peptide peptidase like 2B)
- ASPHD2 (aspartate beta-hydroxylase domain containing 2)
- RHBDF1 (rhomboid 5 homolog 1)
- ACE (angiotensin I converting enzyme)
- NPEPL1 (aminopeptidase like 1)
- ATE1 (arginyltransferase 1)
- BBS9 (Bardet-Biedl syndrome 9)
- MCFD2 (multiple coagulation factor deficiency 2, ER cargo receptor complex subunit)
- GDF15 (growth differentiation factor 15)
- L1CAM (L1 cell adhesion molecule)
- PHF1 (PHD finger protein 1)
- ZBED2 (zinc finger BED-type containing 2)
- EPOP (elongin BC and polycomb repressive complex 2 associated protein)
- ELF3 (E74 like ETS transcription factor 3)
- TRIM35 (tripartite motif containing 35)
- ABCD4 (ATP binding cassette subfamily D member 4)
- TDRD9 (tudor domain containing 9)
- HINT3 (histidine triad nucleotide binding protein 3)
- DPYSL2 (dihydropyrimidinase like 2)
- GDA (guanine deaminase)
- FAM241B (family with sequence similarity 241 member B)
- TMEM179B (transmembrane protein 179B)
- COX5B (cytochrome c oxidase subunit 5B)
- ADIRF (adipogenesis regulatory factor)
- CD63 (CD63 molecule)
- PMF1 (polyamine modulated factor 1)
- SYTL2 (synaptotagmin like 2)
- GPR180 (G protein-coupled receptor 180)
- DDX46 (DEAD-box helicase 46)
- ANGPTL4 (angiopoietin like 4)
- ZDHHC2 (zDHHC palmitoyltransferase 2)
- CACNB3 (calcium voltage-gated channel auxiliary subunit beta 3)
- ZFYVE28 (zinc finger FYVE-type containing 28)
- QSOX1 (quiescin sulfhydryl oxidase 1)
- MARCKS (myristoylated alanine rich protein kinase C substrate)
- CYBRD1 (cytochrome b reductase 1)
- DNAJC30 (DnaJ heat shock protein family (Hsp40) member C30)
- BCL3 (BCL3 transcription coactivator)
- CLDND1 (claudin domain containing 1)
- TFPI (tissue factor pathway inhibitor)
- CIPC (CLOCK interacting pacemaker)
- FGFBP1 (fibroblast growth factor binding protein 1)
- GATC (glutamyl-tRNA amidotransferase subunit C)
- AKAP12 (A-kinase anchoring protein 12)
- SLC41A3 (solute carrier family 41 member 3)
- ALDH1A3 (aldehyde dehydrogenase 1 family member A3)
- GATA6 (GATA binding protein 6)
- SEC14L1 (SEC14 like lipid binding 1)
- DHRS3 (dehydrogenase/reductase 3)
- CSNK1G2 (casein kinase 1 gamma 2)
- TNNI3 (troponin I3, cardiac type)
- TACSTD2 (tumor associated calcium signal transducer 2)
- AZIN1 (antizyme inhibitor 1)
- KLF13 (KLF transcription factor 13)
- SMARCC2 (SWI/SNF related BAF chromatin remodeling complex subunit C2)
- HECA (HECA ribonucleoprotein granule regulator)
- CNTRL (centriolin)
- ASAP3 (ArfGAP with SH3 domain, ankyrin repeat and PH domain 3)
- ABHD4 (abhydrolase domain containing 4, N-acyl phospholipase B)
- PTPRF (protein tyrosine phosphatase receptor type F)
- MARCKSL1 (MARCKS like 1)
- PHETA1 (PH domain containing endocytic trafficking adaptor 1)
- PTGES (prostaglandin E synthase)
- PRSS12 (serine protease 12)
- VCF1 (VCP nuclear cofactor family member 1)
- VWA5A (von Willebrand factor A domain containing 5A)
- MRPL57 (mitochondrial ribosomal protein L57)
- IER3IP1 (immediate early response 3 interacting protein 1)
- CCAR2 (cell cycle and apoptosis regulator 2)
- RALGPS2 (Ral GEF with PH domain and SH3 binding motif 2)
- CDK6 (cyclin dependent kinase 6)
- EVI5L (ecotropic viral integration site 5 like)
- CYP1A1 (cytochrome P450 family 1 subfamily A member 1)
- MKS1 (MKS transition zone complex subunit 1)
- ADM (adrenomedullin)
- AMOT (angiomotin)
- MID2 (midline 2)
- PIEZO2 (piezo type mechanosensitive ion channel component 2)
- LRRK2 (leucine rich repeat kinase 2)
- AREG (amphiregulin)
- MTUS1 (microtubule associated scaffold protein 1)
- SH3BGRL2 (SH3 domain binding glutamate rich protein like 2)
- GPC1 (glypican 1)
- RPLP1 (ribosomal protein lateral stalk subunit P1)
- TMSB10 (thymosin beta 10)
- ALDH1A1 (aldehyde dehydrogenase 1 family member A1)
- ADGRF1 (adhesion G protein-coupled receptor F1)
- XPA (XPA, DNA damage recognition and repair factor)
- BHLHA15 (basic helix-loop-helix family member a15)
- TMEM200A (transmembrane protein 200A)

Set: CH-223191
